Organism: Homo sapiens
Source: Harmonizome dataset Tahoe Therapeutics Tahoe 100M Perturbation Atlas
Set type: drug perturbation
Association: gene-drug perturbation associations by differential expression of gene following drug perturbation
Measurement: gene expression by RNA-seq

Increased expression (100):
- IMMP2L (inner mitochondrial membrane peptidase subunit 2)
- ERBB4 (erb-b2 receptor tyrosine kinase 4)
- CADM2 (cell adhesion molecule 2)
- ADGRL2 (adhesion G protein-coupled receptor L2)
- CDH10 (cadherin 10)
- ZNF292 (zinc finger protein 292)
- JMJD1C (jumonji domain containing 1C)
- NCAM2 (neural cell adhesion molecule 2)
- COL3A1 (collagen type III alpha 1 chain)
- ZEB2 (zinc finger E-box binding homeobox 2)
- HDAC9 (histone deacetylase 9)
- RALGAPA1 (Ral GTPase activating protein catalytic subunit alpha 1)
- SEMA3A (semaphorin 3A)
- CTNNA2 (catenin alpha 2)
- FNDC3B (fibronectin type III domain containing 3B)
- RBM20 (RNA binding motif protein 20)
- BMPR2 (bone morphogenetic protein receptor type 2)
- DST (dystonin)
- CTNNA3 (catenin alpha 3)
- NBAS (NBAS subunit of NRZ tethering complex)
- PDGFC (platelet derived growth factor C)
- PDE4D (phosphodiesterase 4D)
- RBMS3 (RNA binding motif single stranded interacting protein 3)
- PUM2 (pumilio RNA binding family member 2)
- UACA (uveal autoantigen with coiled-coil domains and ankyrin repeats)
- TAS2R14 (taste 2 receptor member 14)
- ELF2 (E74 like ETS transcription factor 2)
- ITGAV (integrin subunit alpha V)
- ADGRV1 (adhesion G protein-coupled receptor V1)
- PPP1R12A (protein phosphatase 1 regulatory subunit 12A)
- CDH6 (cadherin 6)
- SYT1 (synaptotagmin 1)
- NFIA (nuclear factor I A)
- CELF1 (CUGBP Elav-like family member 1)
- ROBO1 (roundabout guidance receptor 1)
- SMYD3 (SET and MYND domain containing 3)
- TRA2A (transformer 2 alpha homolog)
- BHLHE40 (basic helix-loop-helix family member e40)
- WDFY3 (WD repeat and FYVE domain containing 3)
- PGAP1 (post-GPI attachment to proteins inositol deacylase 1)
- ANK2 (ankyrin 2)
- ZBTB35 (zinc finger and BTB domain containing 35)
- RUNX1T1 (RUNX1 partner transcriptional co-repressor 1)
- GNA13 (G protein subunit alpha 13)
- EMP1 (epithelial membrane protein 1)
- KDM3A (lysine demethylase 3A)
- CSMD3 (CUB and Sushi multiple domains 3)
- ETV1 (ETS variant transcription factor 1)
- KMT2C (lysine methyltransferase 2C)
- OSBPL8 (oxysterol binding protein like 8)
- MEF2C (myocyte enhancer factor 2C)
- TMEM123 (transmembrane protein 123)
- DENND4C (DENN domain containing 4C)
- STT3B (STT3 oligosaccharyltransferase complex catalytic subunit B)
- KCTD16 (potassium channel tetramerization domain containing 16)
- MCTP1 (multiple C2 and transmembrane domain containing 1)
- AKAP12 (A-kinase anchoring protein 12)
- GASK1B (golgi associated kinase 1B)
- ZNF217 (zinc finger protein 217)
- RHEB (Ras homolog, mTORC1 binding)
- NFAT5 (nuclear factor of activated T cells 5)
- WSB1 (WD repeat and SOCS box containing 1)
- FOXG1 (forkhead box G1)
- RYBP (RING1 and YY1 binding protein)
- USP3 (ubiquitin specific peptidase 3)
- ITSN1 (intersectin 1)
- IGF2BP3 (insulin like growth factor 2 mRNA binding protein 3)
- GNPTAB (N-acetylglucosamine-1-phosphate transferase subunits alpha and beta)
- SRGAP1 (SLIT-ROBO Rho GTPase activating protein 1)
- SKIC3 (SKI3 subunit of superkiller complex)
- MACROD2 (mono-ADP ribosylhydrolase 2)
- TMEM64 (transmembrane protein 64)
- RPL6 (ribosomal protein L6)
- RAB6A (RAB6A, member RAS oncogene family)
- NUMB (NUMB endocytic adaptor protein)
- SCN9A (sodium voltage-gated channel alpha subunit 9)
- YAP1 (Yes1 associated transcriptional regulator)
- CCDC112 (coiled-coil domain containing 112)
- PAN3 (poly(A) specific ribonuclease subunit PAN3)
- RPL26 (ribosomal protein L26)
- MKLN1 (muskelin 1)
- MB21D2 (Mab-21 domain containing 2)
- PRKD1 (protein kinase D1)
- SOX5 (SRY-box transcription factor 5)
- SEMA3D (semaphorin 3D)
- XPO1 (exportin 1)
- PRR16 (proline rich 16)
- EAPP (E2F associated phosphoprotein)
- BCAS3 (BCAS3 microtubule associated cell migration factor)
- PDSS2 (decaprenyl diphosphate synthase subunit 2)
- QKI (QKI, KH domain containing RNA binding)
- ANKRD11 (ankyrin repeat domain 11)
- EPHA3 (EPH receptor A3)
- CLASP2 (cytoplasmic linker associated protein 2)
- DMD (dystrophin)
- MEIS2 (Meis homeobox 2)
- NHSL1 (NHS like 1)
- TEAD1 (TEA domain transcription factor 1)
- RIOK3 (RIO kinase 3)
- KPNA1 (karyopherin subunit alpha 1)

Decreased expression (100):
HSP90AB1 TOP2A POTEF PABPC1 PEG10 PDIA3 NFKBIA VIM PHIP LDHA NUCKS1 UTRN HNRNPU PFN1 HNRNPA2B1 SRRM2 WASF2 CALR RPS8 NCOR1 COL11A1 PRPF8 SUGT1 HSP90AA1 COL5A2
NRDC GAPDH N4BP2L2 GPC4 PRKDC PPDPF RPS16 RCOR1 RPL11 MYL12B PCDH9 CENPF HS3ST5 RAD51B SMC3 PTGES3 HNRNPA1 TPM3 HSP90B1 CDH4 GALNTL6 EIF4G2 CCAR1 NCOA3 EEF2
RSL1D1 RANBP2 YWHAE SFTPA2 RDX KCNQ5 MARCKS SET GANAB ARHGEF12 RAI1 MKI67 FAT1 B2M ANKRD33B CSDE1 FBL TSC22D2 RHOA YWHAZ MAP1LC3B LAMC1 PPP3CA PAPOLA DEK
NONO CITED2 UBXN4 CSPP1 PDIA6 ITGB1 SNRNP200 SEMA6A PAK4 TPM4 HTATSF1 APP SMG1 RALY SMCHD1 TMSB4X RPN1 KLHL15 CDK6 GOLIM4 BAZ1B RLF CNRIP1 CLIC4 RBM27

Gene list: Ribociclib_NCI-H661
Ribociclib perturbation in NCI-H661 cell line (Tahoe Therapeutics)
